Silenced gene: INO80B
Species: Homo sapiens
Database: CM4AI KOLF21J CRISPRi Gene Perturbation Atlas, Harmonizome

Up-regulated genes (351):
ABCB11, ABCC9, ABCG1, ACOT8, ACSBG2, ACSM5, ADAMTS18, ADAMTSL3, ADAMTSL5, ADGB, ADH6, ADORA1, ADORA2A, AGXT2, ALDH1A3, ALG12, ALOX12B, AMPD2, ANKFN1, ANKRD33, ANKRD54, ANXA8, ARF5, ARHGAP20, ARL14EPL,
ARSA, ART4, ASTL, ATP5F1E, ATP5IF1, ATP5MC3, B3GNT6, BIRC7, BPNT1, BSX, BTLA, C20orf204, C6orf136, C6orf52, CALML6, CAMK4, CAPRIN1, CASK, CASS4, CBX3, CCDC122, CCDC83, CCL28, CD209, CDK17,
CDKN2A, CDKN2B, CEACAM20, CELF3, CER1, CERKL, CFAP74, CFC1, CHAD, CHRM1, CHRNA10, CHST2, CLDN23, CLDND2, CLEC4G, CLVS2, CNR2, CNTNAP4, CORO6, CORT, CPM, CPNE1, CREB3L3, CRYBB2, CSNK2A2IP,
CXCL13, CYP2C18, CYP2F1, CYSRT1, DBT, DCHS2, DCT, DDX50, DEFA5, DEFB131B, DHRS9, DIPK2B, DNAJC11, DYDC1, EEF1AKMT1, EGFLAM, EGR2, EGR3, EIF3K, EMD, EMP1, ERBB2, EVC, F2, FAM151A,
FAM177B, FBXO40, FCRL5, FCRLB, FDX1, FGF10, FIMP1, FMO5, FRK, FRMPD1, FUCA1, FXR1, FYB1, FZD2, GAB3, GABRA1, GABRR1, GAL3ST2, GATD1, GDF9, GDNF, GFY, GLRA3, GLRB, GOLGA6A,
GOLGA6C, GPAA1, GPR12, GPR183, GPR61, GSE1, GSTT2, HCRT, HGF, HIVEP1, HMGB1, HSPA12B, HSPB2, HSPB6, HTT, IDI2, IFFO1, IFI27L2, IFT74, IGBP1, IL10RA, IL19, IL40, ILDR2, IRF5,
ITGA11, JAG2, JSRP1, KCNH3, KCNH7, KCNJ10, KRT222, LAIR1, LGI2, LMO1, LOC730098, LRIG1, LRP2BP, LRRC55, LRRN4, LTA4H, LY6G6C, LYVE1, MAG, MAGIX, MAP3K7CL, MB, MCUR1, MEIG1, MEP1A,
MGST3, MMAB, MOB3B, MORF4L1, MOV10L1, MPPED1, MROH2B, MSL1, MSX2, MTTP, MXRA7, MYH3, MYO1A, NACA2, NADSYN1, NANOS3, NBPF11, NDUFAF8, NDUFC2, NECTIN1, NFIX, NHLRC4, NKX3-1, NOTCH4, NOXA1,
NPFFR1, NRP2, NUGGC, OGDHL, OR14A16, OR2A12, OR2B6, OR4D1, OR52P1, P2RX1, P2RX2, PABPC1L2A, PADI4, PARP4, PARVB, PAX6, PCDHA7, PCDHB11, PCDHB13, PCDHGB7, PCLAF, PEAK3, PENK, PFKFB1, PGBD4,
PIRT, PKDREJ, PLBD1, PLIN4, PLSCR4, PNLIPRP2, POGLUT3, POLK, POMC, PPP1R3D, PRKCG, PRR18, PRR29, PTGDS, PTGFR, PTGR3, PTH2, PTPRZ1, PWWP3B, RAB11A, RAB14, RAB27B, RAB40A, RAB6C, RABL6,
RAET1E, RAPSN, RASAL3, RBBP7, RBM44, RBM46, RCAN1, REELD1, REV1, RIN1, RNASE1, ROM1, RPL23A, RPLP0, RPS4X, RTL5, RUFY4, RXRA, S100B, SAPCD1, SCTR, SEC23IP, SEMA4B, SERPINA11, SERPINB8,
SHC4, SHISA8, SLC16A11, SLC16A9, SLC19A2, SLC22A14, SLC22A16, SLC22A24, SLC22A6, SLC24A4, SLC26A2, SLC36A2, SLC38A11, SLC5A1, SLC7A4, SLC7A9, SMIM31, SMPD1, SNAP47, SNPH, SNX13, SOX11, SPATA22, SPDYE2B, SPIN2B,
SPINK13, SPX, ST8SIA4, SVEP1, TAS2R1, TBX10, TCP11L2, TEKT5, TENM3, TENT5B, TEX29, TEX35, TEX46, TGM3, THTPA, TINF2, TM6SF2, TMC2, TMEM219, TMEM236, TNFSF13, TNFSF9, TNMD, TOM1L1, TPD52L2,
TREH, TRIM16, TRIM50, TRMO, TSPAN11, UPK3BL2, UQCRFS1, USP26, VN1R1, VWA5B2, VWF, WDR13, WFDC1, WSB1, XPC, YEATS2, ZCWPW1, ZIK1, ZNF182, ZNF324B, ZNF471, ZNF556, ZNF568, ZNF708, ZNF717,
ZNRF1
